Snai1 (DataSet_11_132)
Mus musculus, KnockTF

Method: differential expression after knockdown or knockout of a transcription factor or cofactor; direction is not given

Most changed genes, in the source's order (200):
Hba-x, Hbb-bh1, Hbb-y, Tnnt2, Hand1, Morc4, Unc5c, Col1a1, Ttr, Pmp22, Bmp4, Cdh11, Crabp1, Rgs5, Cer1, Man1a, Eras, Tnnt1, Slc7a3, Mef2c, Pepf, Nanog, Spp1, Sox2, Igfbp3,
Hesx1, Stard8, Ccnd2, Tgfb1i1, Lefty1, Hspa12b, Cdh1, Smad6, Dppa5a, Hand2, Msx1, Mreg, Myh7, Mex3b, Meis2, L1td1, Bst2, Anpep, Gpx3, Tnnc1, Pilra, Myl4, Twist2, Dlk1, Ppic,
Rhpn2, Nhsl2, Prkar2b, Greb1, Mpped2, Psma3, Itgb3, Cited1, Dppa3, Hsbp1l1, Adam12, Lmo2, Trh, Zfp711, Dgkk, Tnni1, Prdm6, Klf1, F2rl1, Cdkn1c, Smarcd3, Bmp5, Pim2, Chga, 2610528J11Rik,
Pilrb1, Zic3, Apobec3, Bnc1, Postn, Kcnk1, Ap1s3, Igsf11, Fzd8, Slc7a7, Mtmr7, Irf6, Cldn7, Myh6, Vim, Nrp1, Slain1, Dok4, Kcp, Mt2, Msx2, Zcchc12, Abcc4, Hapln1, Tbx20,
Shisa2, Vldlr, Arhgap33, Ptgds, Fgf5, Dact1, Pdgfra, Chchd10, Slc39a2, Capn6, Adamts1, Cldn6, Hhex, Trap1a, Igfbp2, Zfp503, Pou5f1, Uchl1, Epcam, Sox17, Fzd5, Spint1, Prss12, Alas2, Asb4,
Tgfb2, Tox3, Frmd6, Popdc2, Erbb3, Csrp3, Spint2, Irs4, Gata5, Otx2, Crip1, Kcnk16, Lrrc34, Gyg1, Lrp1, Cdkn2b, Prom1, Fn1, Hoxd1, Acta2, Dppa2, Gnb4, Nefl, Pdpn, Pipox,
Lix1l, Gypc, Akap19, Tcf7l2, AU015836, Vcan, Cadps2, Apcdd1, Slc27a2, Ap1m2, Sfrp1, Nexn, Hoxb3, Pard6b, Ocln, Smarca2, Gypa, Arhgef16, Col5a1, Ugdh, Parva, Tjp3, Jdp2, Hsd11b2, 4930503L19Rik,
Krt7, Rab25, Vasn, Hbb-b2, Igsf3, Igfbp4, Vegfc, Kif21a, Gm14288, Plagl1, Gtsf1l, Mkrn1, Slc25a23, Peg10, Pabir2, Cenpv, Cyb561, Myc, Utf1, Esrp1, Mpzl2, Ets1, Dusp26, Slc38a4, Prdx3
